Set: CPC012 A549 6H-BRD-K32485462-10.0
Species: Homo sapiens
Database: Enrichr library LINCS L1000 Chem Pert
Set type: genes differentially expressed after treatment with a drug or compound
Resource: https://clue.io/

Up-regulated or higher (51):
AFM, ALG8, ANK2, ANO10, APOC4, ASGR2, ATF7IP, ATP6V0E1, BATF, BET1, BIRC2, BRCA2, CASP10, CD6, CGREF1, CLASP2, CLPX, COL10A1, COL19A1, COL1A1, CRBN, CROCCP3, CRYZ, DBP, DEFB1,
DENR, DSG2, EDNRB, EEF1D, ELP4, EP400, FMO2, FN1, FRS2, GNAI3, GTF2H3, H2BC21, HBS1L, ILK, ITPK1, JAK3, KIAA0753, NAXD, NOLC1, NOTCH1, RETREG2, STK10, TBC1D31, TOP2A, UTP25,
WSB2

Down-regulated or lower (42):
BTF3P11 SNHG20 GSTZ1 DYNLL1 HHEX IPO9 IPO7 TCF12 GAS2 NRP2 ZNHIT2 NR4A3 ERG HUS1 ITGB6 PIGH TAFAZZIN ZSCAN2 ASAH1 NRG1 TG NRP1 PHC1 AURKA ITGB5
BRD3OS WWC2 ZNF862 ZNF79 HFE CCDC91 GAPDH LPCAT4 EML3 ZNHIT6 IQGAP1 DNMT3A ZNF783 ERBIN PRAF2 ZNHIT3 AOX1
